Organism: Homo sapiens
Source: Harmonizome dataset Carcinogenome Chemical Perturbation Carcinogenicity Signatures
Set type: small molecule perturbation
Association: gene-small molecule perturbation associations by differential expression of gene following small molecule perturbation
Measurement: gene expression by L1000 assay

Increased expression (7):
- ABL1 (ABL proto-oncogene 1, non-receptor tyrosine kinase)
- SLC26A2 (solute carrier family 26 member 2)
- SIRT3 (sirtuin 3)
- PLEKHJ1 (pleckstrin homology domain containing J1)
- OCEL1 (occludin/ELL domain containing 1)
- IRAK4 (interleukin 1 receptor associated kinase 4)
- SLC22A4 (solute carrier family 22 member 4)

Decreased expression (6):
ARPP19, LSM5, GGCT, COX7A1, MT2A, IGFBP7

Set: CRCGN015_MCF10A_48H:K03
2,4-dichlorophenol 11.03 um perturbation at 48 h in MCF10A (Carcinogenome)
